# Hfd So-Hfd Viv Chow GSE68360 1

Organism: Mus musculus
Source: Enrichr library RNAseq Automatic GEO Signatures Mouse
Set type: genes differentially expressed between conditions of a GEO RNA-seq study

Up-regulated or higher (250):
9530068E07Rik, Aass, Abat, Abhd18, AC152063.15, Acadsb, Acsm1, Adam11, Adgrf1, Adhfe1, Adra1b, Afmid, Ahctf1, Ahcyl, Aifm3, Akap8, Akr1c12, Akr1c13, Akr1c19, Aldh7a1, Amigo1, Ankrd13c, Ankrd33b, Antxr2, Arl13b,
Arl5b, Aspa, Tat, Bdh2, Brd3, Btnl12, C3, C8a, Calr3, Casp3, Ccdc171, Ccl9, Cd276, Ces1f, Ces2a, Cfhr1, Clcn2, Clec2h, Cmbl, Cnbp, Cnmd, Col25a1, Col4a3, Cpne5, Csrp2,
Cth, Cwf19l1, Cxcl13, Cyp1a2, Cyp26a1, Cyp27a1, Cyp2a5, Cyp2b10, Cyp2c23, Cyp2c29, Cyp2c37, Cyp2c50, Cyp2c53-ps, Cyp2c54, Cyp2c55, Cyp2g1, Cyp2r1, Cyp3a13, Cyp3a16, Cyp3a25, Cyp3a41a, Cyp3a44, Dbt, Dcaf11, Dclk3,
Dipk1a, Dlg3, Crp, Dock8, E030030I06Rik, E030037K01Rik, Edrf1, Eef1b2, Efna3, Eif4a2, Emc9, Epb41l5, Ethe1, Etnppl, Fam222a, Fam25a, Fam81a, Fam89a, Fbxo21, Fech, Fermt2, Fgl1, Fh1, Gm10163, Gm10275,
Gm12918, Gm15443, Gm3788, Gm4294, Gm4332, Gm4952, Gm4956, Gm6055, Gm7536, Gm8893, Gng7, Gpx6, Gsta2, Gstm6, Gsto1, Gstt2, Gstt3, Gtf2e1, H4c14, H4c16, Hacl1, Hbs1l, Herc4, Hip1r, Hmgn1,
Htra4, Ifnar2, Impdh2-ps, Irf6, Irs1, Ivd, Kansl1l, Kcp, Lhpp, Lrit2, Mccc2, Mug7-ps, Nadk2, Nars2, Nat8, Nr5a2, Nr6a1, Ntrk1, Oat, Orm3, Osbp2, P2rx3, Paics, Papss2, Pck1,
Pde4c, Phyh, Pir, Pitx3, Plaat3, Pnp, Polr3g, Pon1, Ppat, Ppm1k, Prkd3, Proser2, Psma4, Psma5, Rab11fip4, Rabggtb, Raet1e, Rap2a, Rbm12b1, Rnd1, Rpap2, Rpl10a, Rpl10a-ps1, Rpl13, Rpl14,
Rpl17, Rpl23, Rpl26, Rpl27a, Rpl31-ps8, Rpl32, Rpl35, Rpl35a, Rpl36a-ps2, Rpl36a, Rpl37, Rpl4, Rpl7a, Rpl9, Rplp1, Rps16-ps2, Rps18, Rps20, Rps23, Rps23-ps1, Rps24, Rps26, Rps27a, Rps5, Rps6-ps4,
Rps8, Rps9, Sack1f, Selenow, Serpina1a, Serpina1e, Serpinb1a, Simc1, Slc13a2, Slc22a30, Slc22a4, Slc25a48, Slc27a1, Slc35e2, Slc38a4, Slc39a4, Slc7a2, Slco2a1, Smg6, Smim13, Snhg11, Sorbs3, Spr-ps1, Srgap3, Tdo2,
Tdrkh, Tent5c, Tfdp2, Tk1, Tmem25, Ttc39b, Ugt2b5, Upb1, Vtcn1, Wfdc21, Wrnip1, Zfp1003, Zfp101, Zfp110, Zfp707, Zfp715, Zfp825, Zfp830, Zfp993, Zkscan1, Zkscan3, Zmat1, Znrf1, Zscan12, Zscan21

Down-regulated or lower (250):
1810055G02Rik, 2010003K11Rik, 9030619P08Rik, 9130401M01Rik, A2m, A4gnt, Aacs, Abcc9, Acaca, Acly, Acnat2, Actb, Actg1, Adamts5, Adamts1, Adcy3, Adcyap1r1, Adgrv1, Adra2b, Aen, Afp, Aldob, Angptl2, Ank, Ankrd55, Ano6,
Apoa4, Apoc2, Apold1, Aqp4, Arf6, Arhgap44, Arhgef17, Arsg, BC022687, Bco1, Bdh1, Bgn, Blnk, Bmyc, Btg2, Cadm3, Castor1, Ccnd1, Cdh18, Ces2g, Cfap20dc, Cgref1, Chrm3, Cib3, Cntnap1,
Col14a1, Col15a1, Col4a1, Col4a2, Col5a1, Col6a3, Colec11, Cotl1, Csf1, Cygb, Daam2, Ddb1, Ddhd2, Dhx33, Dipk2a, Dnaaf9, Dntt, Dusp6, Ecm1, Ednra, Ehd2, Eif2ak3, Elovl5, Elovl6, Emilin1,
Eml6, Eno1, Eps8, Ext1, Extl1, F2r, Fabp1, Fabp2, Fads2, Fam114a1, Fam124a, Fam131c, Fasn, Fbln2, Fbp1, Fgf21, Flna, Fndc3b, Frmd4a, Frmd8, Gabbr2, Gapdh, Gas2l3, Gbe1, Rgs16,
Gdf10, Gdf2, Gem, Gimd1, Glul, Gm10284, Gm12611, Gm15191, Gm6741, Gm7336, Gpc1, Gpc6, Gpd2, Gpi1, Grin3b, Hcn3, Hey1, Heyl, Igf2bp2, Igfbp7, Itm2c, Jun, Kcnj8, Kctd17, Khk,
Klhdc7a, Lama1, Lamb1, Large1, Ldlr, Lgals3bp, LHFP, Lhx6, Lipg, Loxl1, Lpar1, Lratd2, Lrrc28, Ltbp4, Mamdc2, Mansc4, Gck, Mdfic2, Meox1, Mfsd2a, Mfsd6, Mgll, Mppe1, Mtnr1a, Mycl,
Myh9, Ndufa8, Nek6, Ngf, Ngfr, Notch3, Nrxn1, Ntrk2, Nxpe2, Olfm3, Omd, Pcdhgc3, Pcx, Pdgfra, Pdgfrb, Peg10, Pgd, Pgm3, Pklr, Pls1, Plscr1, Plvap, Plxdc2, Pnpla3, Prelp,
Prg4, Ptges, Pth1r, Pygl, Rab1a, Rab4a, Ramp1, Reln, Rere, Rgs4, Rgs5, Rhob, Rmdn3, Rnf186, Robo2, Rpia, Rps6ka1, Rtn4rl2, Scamp5, Scd1, Septin11, Serpina12, Serpina3n, Serpinh1, Shisa5,
Slc10a2, Slc10a3, Slc16a6, Slc17a4, Slc17a8, Slc20a1, Slc25a47, Slc2a2, Slc35f2, Slc39a10, Slc51b, Slc6a9, Smarca4, Smoc2, Smpd3, Sod3, Sparc, Srebf1, Srpx2, St6gal1, Stap1, Stil, Tbc1d31, Tbx20, Me1,
Tgfbi, Thrsp, Timp2, Tkfc, Tlr12, Tmem184b, Tmem263, Tmem86a, Tnfrsf21, Tnfsf12, Tom1l2, Trim7, Trip10, Ttc23, Ttc28, Ugp2, Unc5b, Usp22, Vkorc1l1, Vwa3b, Wdfy4, Wee1, Xpot, Ywhag

Study: GSE68360
